Slc35F2 Knock-Out Ko H9 GSE128588 1
Homo sapiens, Enrichr library RNAseq Automatic GEO Signatures Human

Study: GSE128588
Set type: genes differentially expressed between conditions of a GEO RNA-seq study

Up-regulated or higher (250):
FKBP8, TST, BBS1, CBLL1, MAPK3, GPAA1, RSBN1, MAF1, ACD, RAB5B, PKIB, ALAS1, RAB40C, PQBP1, POMGNT1, C11orf68, SLC30A8, CDK13, KLHL4, BTRC, ARHGAP24, CKAP2, ABL1, FAM131B, UBAP1,
NAA30, MVB12B, MEX3B, DBF4B, SLC25A11, KCTD17, RAB10, NPY1R, PKDCC, DTX4, ZFP92, GUCA1A, GRIK5, PCDHGB6, KLF13, RASL10B, WBP1, DNAJA1, RP11-548K23.11, LRP5, EGLN1, RP11-235E17.2, ZYG11B, EFS, MAP3K11,
TNFRSF1A, CSK, TBL2, TMED7-TICAM2, PHC2, ZBTB12, ARHGEF40, FLVCR1, RXRA, PSRC1, CNTNAP1, PCDHB15, DCAF7, HSPA1B, MARCKS, PPP6R2, B4GALT2, PRDX2, ZBTB22, NPEPPS, PLCL2, UBQLN4, BCL7A, KMT2E, NYNRIN,
PTPN23, HMGB3, KIF3C, NCOA6, CARD8, MRTFA, TEAD2, WFIKKN2, USP5, VBP1, ARMCX1, ZFAT, PCDHB16, CUZD1, CTDSP1, BAK1, RPAP1, SLC9A7, PTPA, ZER1, BTBD2, MED16, LMAN2L, PRKACB, SERPINH1,
ZMYM1, THAP3, AKNA, QPRT, HMX2, CLIP4, FAM171A2, FZR1, HSF1, SALL2, NPRL3, PUM1, KLHL22, CNPPD1, SRC, ABHD4, PTOV1, NELFB, KDM5C, CHID1, FZD2, ATP9A, DNAJB1, ZBTB45, MMD,
PHF23, HSPA1A, ARMCX2, RAB1B, OGDH, THAP2, THTPA, PCDHB12, ARHGAP35, MAVS, MED12, MTCL2, FOXK2, LRRC41, TRMT1L, ARHGEF2, TMSB4XP4, PEX6, CCDC177, CA11, POLDIP3, CDK8, CDC20, PPP3CB, KLHL25,
PBX3, ADRA1D, ZNF177, CCDC22, TBC1D13, BTBD3, LRRN2, AC024592.12, RAB14, CCDC152, JUP, FLOT2, RND2, TTC38, TUBB4B, MXD4, HSPA8, GRINA, HDGF, CLEC14A, ZSCAN9, PCDHGA9, PWWP3B, PRR36, UBE2R2,
NKAIN2, KLF12, MCRIP1, NDE1, LIMK1, NQO1, PLVAP, LRRK2, SCAF1, TUBA1A, NIPSNAP3A, GPR161, DEDD2, MID1IP1, ZMYND11, SMARCA4, PPP2R5D, ZNF521, PC, EHMT2, PANK4, ITPKC, TJP2, IP6K1, BCL9,
RNF111, TCN2, SLITRK4, AC129492.1, TSPYL3, AAAS, AL049829.1, CCDC150P1, SNX17, HTR7, RP11-468E2.1, TUBA1B, ST6GAL1, SUFU, KCNJ11, ARL2BP, SERINC2, LYST, AP1M1, FEZF1, NME8, FNDC4, FAM53B, NRBP1, SKIC2,
CCNF, ADAM12, ATN1, SOS1, DUSP22, ZNF362, CACFD1, SAMTOR, PUM2, MEN1, ECSIT, ZC3H3, GYS1, RP11-618P17.4, PCDHB9, BOC, U2AF2, RIMBP3B, PERP, RNH1, TM7SF2, CASKIN2, CROCCP4, NOVA1, SEMA6D

Down-regulated or lower (250):
INHBB, MT1F, HMOX1, CALCR, DCLK1, ZNF483, MT2A, ERRFI1, PLXNC1, GABRP, CTD-2537I9.19, LRFN5, SMIM11B, ANKRD33B, NPY, ALG1L7P, CCL26, TNC, ENTREP1, RASSF6, A2ML1, CAPRIN2, SYT2, HOXB13, COL14A1,
ZNF93, ID4, RGS5, NPTXR, VSNL1, DDI2, ATXN3, SPON1, GABRA5, GALNT3, MT1E, SLC15A1, C5orf46, CPLX1, SMARCA2, AZGP1P1, AL513412.1, PMM2, SYT4, BCAN, CPO, GOLGA2P11, CXCL5, VPS37B, PDGFRA,
P2RY1, NANOGP8, TPH1, FILIP1L, DST, UNC80, MCOLN3, FGF19, CCN2, LRRC38, IGHVII-30-43, MT1X, ZSCAN2, FRMPD4, CD33, RP11-212D19.4, SERTM2, PCSK9, BCOR, LHFPL6, CPNE7, DPPA5, TRHDE, MT1H, NR5A2,
IQGAP2, SNCAIP, EOGT, KIT, SLC7A3, P3H2, KDR, OR52A1, MGMT, MT1M, PRKCQ, KLKB1, SMIM43, TXNRD2, ADAMTS20, PDE4D, TRIM10, RPRM, DNER, NOTO, BHMT, NUAK1, DPP4, PDE4B, PIM2,
CXCL1, HMCN1, ZNF717, TACR1, MT1G, GYG2P1, QNG1, AC009133.22, TEK, MAMDC2, CH25H, TPTEP1, SLC18A2, MDGA2, ZNF90, MT1JP, STC1, S100A10, RP11-366M4.11, CCDC144NL, KRT18P7, ADM, CTD-2311M21.2, SLC35F2, RP11-240B13.2,
OSBPL6, ABHD12B, SLC3A2, ABCG2, RASGRP2, HTR1A, IFIT2, ZNF132, AMOTL2, SLC17A9, INSM1, BMP2, DNAJC22, SCGB3A2, LAYN, ITIH5, SLC30A1, L1CAM, TRIML2, LRRK1, SLC4A11, PMAIP1, ADCY2, ACTA1, SH2B3,
SERINC5, SLC30A3, RNF128, SLC7A5, GCNT4, RPL39L, TMEM200B, AL078584.1, TREML2, RP11-231C18.3, PRDM14, RTP1, RASGEF1B, CDX2, HIP1R, EGR1, SPOCK1, COL27A1, ELOVL2, NQO2, KCNQ3, SPATA16, ID1, DUSP2, PDZD4,
SLC7A11, IL23A, GAL, SOCS3, ZNF701, PLPPR4, CTSV, COCH, TRIM61, PLPP3, FAM120A2P, RP11-9J18.1, SERPINE2, TRABD2A, ZNF595, THBS1, SYTL2, EPC1, CBX4, DSEL, CLN8, IKBKGP1, APELA, AKAP7, MAGEA2,
TENM1, HHLA1, CNTN1, INHBA, SLC35D3, CTD-2192J16.17, WIF1, NDP, RIPOR2, ENPP1, GATA5, GPC3, NLRP12, COL9A3, RGS4, DIAPH2, RFLNB, AC011330.5, TRIM22, ZNF398, AADACL3, PKP3, PARM1, CHST9, PDLIM1,
TNFAIP6, RP11-277E18.2, PIPOX, ID3, KCNE4, RAB17, CHST8, JSRP1, MAML2, OLIG3, CALB1, CCDC141, ZFP36L2, FOXL2NB, CRYBG1, C4orf51, TNNT2, GUCY2C, SOCS2, RP5-1049N15.2, SMAD7, AC092641.2, ARRDC3, BAMBI, FGF2
